Set: GPR26 knockdown 96h HT29
Species: Homo sapiens
Database: Enrichr library L1000 Kinase and GPCR Perturbations
Set type: genes differentially expressed after knockdown, knockout, mutation or overexpression of the named gene
Resource: https://clue.io/

Up-regulated or higher (300):
ZZZ3 CRNKL1 FARP1 COLEC10 NGF HAO2 ALOXE3 BICC1 FSCN2 TAOK2 CEP104 SPACA1 PRMT2 LRCH1 RBM34 IL12A STAB1 OGFRL1 CCDC181 LRRC3 MMP24 BCAP29 PCCB DAPK2 RPL4
RTRAF GNB5 ATXN8OS ACTR6 COL4A4 GRIK3 MPIG6B ELOVL5 DMAC2L FCF1 RHBDF1 ULK4 ZNF8 DDX31 CDKAL1 FKBP5 USP29 LOC100093698 TRABD COLQ RALGDS MXRA8 RND3 PSMD12 PABPC1
TTC13 MED17 NEO1 GIN1 SPATA31F2P SDHD OR3A2 ADIPOR1 SPATA6L GEMIN6 SLC19A4P NUDT7 FGF22 LOC100507164 PAF1 LINC00652 H4C8 SIK2 LCE2B HOXC5 MINDY1 KIR2DS4 IDH3A SECISBP2L RNF220
TAF12 CHRNA10 KIAA1661 MSH4 KDSR IL10RB MVP MC5R DLGAP2 POLM POLG2 LOC57399 SLC26A10P MAP2K5 TBC1D5 MTNR1A CD9 PLCH1 UTP6 MEAK7 LZTR1 AVPR1A TSSK1B ORC4 CHTOP
CHRNA4 PCDHGA1 DUSP2 USP32 NDST3 ZNF224 CLPX ZSCAN18 ZGPAT OR11A1 F2RL2 LRRC14 MCOLN1 METTL25B DUSP1 MBD5 LHPP HDAC2 PNPLA4 TASP1 SCGN LOC100127972 ABO GPR176 ATP8A1
HDAC9 MAS1 PDCD6 ZNF764 OR3A3 AIPL1 MID1IP1 CDC50A RPS6KA6 PRPF18 NLK CNTFR PNRC1 CHN2 RECQL5 SH3BP4 TRIM46 ZNF391 RASSF2 CST6 PCSK5 GDF10 KIF3A TNFRSF4 NDUFAF4
PYGO1 GPR6 UBASH3A SERPINB8 LINC00588 STX4 WIZ ACAD8 DYRK4 SERPINB10 H2BC15 TKT FAAH LATS1 GABRA6 ZFPL1 PSMD9 PI4K2A B2M EFNA2 DIRAS2 HPX AKAP11 CCL24 ATP5F1C
SLC50A1 CYP26B1 NCOR2 ELF1 ASB13 WRN TOM1 FANCE H6PD PRMT5 SEMA4F ARHGEF12 KCNE1 TMEM14B TIPIN VGLL3 C14orf93 DOP1A CRYGB ZNF225 FOSL1 RBM12B HTR2C GPAA1 ZMYM2
PHF3 ATP6V1D GALR2 NPC2 ITGB3 ZNF550 CACNA1B MINDY2 BBS9 IFI44L FRMPD4 ELOA2 ARNT ABCB7 PCDHA2 WDR33 PTER ATP6AP2 IL22 PRKCE MED18 SOWAHC FOXD3 EMILIN2 BCAS2
CDKL5 ATN1 TGOLN2 FGF9 CDK8 KL USO1 VAMP4 RFX1 CIAO1 PALS2 TTC33 CYB5R2 PNPLA3 DLX4 SIGLEC1 CACNG5 NUMA1 NPTN H4C4 LOC257152 MYLK3 KCNJ15 QTGAL NOL3
MBTD1 RNF13 ADAM22 RGS7 NEUROD2 UBR2 ANKH LINC00312 MRPS12 DDX17 DSTYK SPG11 ADI1 ARL2BP SOX4 FAAP24 NPVF RING1 SPRED2 EFCAB6 ATF7IP KRT34 LGALS13 JHY EIF3M
RRP9 KCNK2 FKBP14 CARS1 C13ORF41 IL23A TRHR SPOCK2 HLA-C PSKH1 SIRT5 BTG3 FGF1 ARF1 PARP4 IRX5 NDST1 GNAT2 COX6A2 DSTN AKAP1 OR12D3 DDX28 F7 SCN10A

Down-regulated or lower (300):
PPY2P, CDC7, ALG3, COX7B, MINK1, KIR3DX1, TMEM151B, CAND2, CPTP, CSPG4, RXRG, NSD1, IFNA6, UBFD1, PBRM1, CNPY2, ZNF248, WRAP73, CETN1, EBP, SRSF3, ADCY8, SPANXC, CYREN, TMCC2,
VSX1, PBX2, RPL41, EEF1AKMT2, NR2C2, TFDP2, MIR600HG, RREB1, SNCB, EXOC7, RPGRIP1L, ACTB, OR52A1, POMZP3, DDO, CLEC1B, CXCR3, TLE1, WNT7A, DDAH1, LYL1, ARHGEF10L, TTC9, PRELP, VPS13C,
ANKS1B, TMEM147, TMCC1, SARS2, CLCN3, EHMT2, LGALS9, SNX4, HEBP1, MYC, TXLNA, HNRNPH1, BTNL3, POGLUT1, TAF9, INTS3, KMO, SORBS1, TMEM184B, PPP1R17, RAB6B, NADSYN1, SLC11A2, ANK1, PARP1,
TRPC7, LIMK1, PRDM16, GMEB2, AREL1, RND1, NOC4L, SEC14L1, SMARCA4, DNAJC13, REST, RMI1, MUC6, RNASET2, RHBG, DUSP3, DPM2, TMEM106C, DDX23, IQSEC2, ALG6, PARVB, TES, KAZN, NPFF,
CAVIN1, DLX6, IL33, MTERF1, MSL3, OBP2A, LAMTOR2, RAD54B, METRN, KPNA6, MTA1, POM121L9P, SPATS2, KCNH1, PTPRN, NPAS2, PRKAR1B, AKAP17A, RBM17, PALB2, USP46, SPN, ASMT, LYPD1, DVL2,
SSTR3, CNOT6, SLC5A6, ADAM20, CD40LG, PGAP6, ACSL1, RDH5, KIAA0040, PGRMC2, TRIM27, SIX5, SEC62, ZSCAN32, TRAP1, SETDB1, RPS3A, CLDN4, CYLD, FNDC3B, CREB5, DEK, PRR3, SSBP3, GCC2,
ETFB, TTC21B, PKD2L1, TYW1, FAM89B, SYNE2, RFX3, SNRNP25, DHTKD1, ADNP, CARMIL1, KCNE5, TBC1D2B, TMT1A, TOP3A, SPON1, USP1, STAT5B, PROS1, MRPS2, PNPO, PRCP, NCKAP1, TP53BP2, TWNK,
ADAMTS7, ASF1B, METTL3, ZNF93, LAMA1, CAMK1G, DPY19L1, FSTL3, IFNAR2, HOXC11, CLCC1, ZSCAN5A, SCNN1G, AGFG2, CCDC86, SNTA1, JPH2, KCNC2, CDK19, TBPL1, ALS2CL, GRIN2C, FHL5, NOP16, TMEM74B,
STXBP6, ECHDC3, DNAJC16, HEYL, ZWINT, RETN, SIGLEC7, STIM1, FLJ11710, CNIH4, NEU3, LIN7A, CD93, NUP93, PEX6, ESPN, CLCN1, PANK2, ZMPSTE24, RANBP3, NELL1, COL5A3, ATOSB, HAND2, EIF1AY,
CIRBP, PKLR, ITPK1, CORO2A, NCOA6, KDM3B, DCBLD2, G3BP2, NADK, LOC100128640, SRRT, TNS4, ZNF518A, ZNF212, CRMP1, SART3, E2F6, GAST, PHC1, CORO7, ATF5, FIG4, IGSF1, RPL9, SCMH1,
NHLRC2, SS18L2, PCDH1, HLA-DRB6, SH3BP1, SARDH, TUBD1, SF3B3, FAM13B, CPLX2, DNPEP, CCDC33, CPNE7, LOC100506162, KRT3, SLC19A3, PUS7, BMP6, TONSL, HCG9, CHD7, BEX3, ATXN2L, PLA2G5, FDFT1,
HAUS7, ERBB3, DFFB, PTPN1, TOPBP1, IGF2BP2, PMS2P3, AOC3, PNP, SPIN1, SCLY, SPAG5, ZMYND11, GLP2R, CTNNA3, IL3RA, NCF1C, CNN1, FFAR2, EBNA1BP2, SCAND2P, WDR55, KIF5C, JUNB, NSL1
